Organism: Homo sapiens
Source: Harmonizome dataset CMAP Signatures of Differentially Expressed Genes for Small Molecules
Set type: small molecule perturbation
Association: gene-small molecule associations by differential expression of gene following small molecule perturbation
Measurement: gene expression by microarray

Increased expression (98):
H2AC15, EFR3B, TMEM212, PACC1, NR6A1, OBSCN, MET, CRYBG2, UGT2B15, GGT1, DNALI1, FBXW10B, STOML1, CASP2, ZNF235, ST3GAL4, LMX1B, PAX8, OSGIN2, SOX10, PATZ1, MELTF, LOC100127972, LIMS2, COL6A2,
HCG4, FAM149B1, MYH8, SNCA, DCX, CDC14B, ZNF230, TP53I11, RAB6B, TFAP2A, PKN2, MBD2, KRT16, VPS41, KLF13, URB1, INHA, CARD10, S100A8, HPGD, CAMK2B, ZBTB17, CLCA1, GABARAPL1, PDCD4,
RUNX1, S100A7, GM2A, ADGB, ACSM1, KIF26B, CACNA1D, ME1, BAZ2B, FCMR, CD70, DUSP1, RND1, LIMK1, BDKRB1, ATN1, SVIL, TNK2, PCDHB17P, HOXA1, SKAP1, FRMD1, RPS4Y1, HLA-DRA, ST6GAL1,
CDH2, ADGRA2, HEY2, HTR1B, CLSTN3, MAPRE3, NDUFA2, LEFTY2, DGCR8, ELN, TNFAIP1, TRIM49, BCAT1, NRTN, NPAS3, OTULINL, CALB2, TGM2, FHL1, PHLDB1, ETV7, PYHIN1, SLC6A6

Decreased expression (99):
- RNF126P1 (ring finger protein 126 pseudogene 1)
- C19orf73 (chromosome 19 open reading frame 73)
- CTRL (chymotrypsin like)
- HIRA (histone cell cycle regulator)
- TM6SF1 (transmembrane 6 superfamily member 1)
- PRR4 (proline rich 4)
- DTX2 (deltex E3 ubiquitin ligase 2)
- ZNF76 (zinc finger protein 76)
- ZNF573 (zinc finger protein 573)
- MEGF6 (multiple EGF like domains 6)
- BAX (BCL2 associated X, apoptosis regulator)
- DLK2 (delta like non-canonical Notch ligand 2)
- NRSN2 (neurensin 2)
- RPS6KA4 (ribosomal protein S6 kinase A4)
- UPK3B (uroplakin 3B)
- OAS1 (2'-5'-oligoadenylate synthetase 1)
- RASSF2 (Ras association domain family member 2)
- SLC52A1 (solute carrier family 52 member 1)
- AP1S1 (adaptor related protein complex 1 subunit sigma 1)
- SPRR2B (small proline rich protein 2B)
- ABCA7 (ATP binding cassette subfamily A member 7)
- TNFRSF8 (TNF receptor superfamily member 8)
- ITIH2 (inter-alpha-trypsin inhibitor heavy chain 2)
- ZNF41 (zinc finger protein 41)
- DENND4A (DENN domain containing 4A)
- A4GALT (alpha 1,4-galactosyltransferase (P1PK blood group))
- LHX1 (LIM homeobox 1)
- FBXL7 (F-box and leucine rich repeat protein 7)
- GK3 (glycerol kinase 3)
- TBL1Y (transducin beta like 1 Y-linked)
- MMP2 (matrix metallopeptidase 2)
- MUC6 (mucin 6, oligomeric mucus/gel-forming (gene/pseudogene))
- PIP5K1A (phosphatidylinositol-4-phosphate 5-kinase type 1 alpha)
- CYP4F11 (cytochrome P450 family 4 subfamily F member 11)
- RIGI (RNA sensor RIG-I)
- FAM131A (family with sequence similarity 131 member A)
- ARL15 (ARF like GTPase 15)
- KCNN1 (potassium calcium-activated channel subfamily N member 1)
- TLR5 (toll like receptor 5)
- ATP6V1G2 (ATPase H+ transporting V1 subunit G2)
- ANKRD2 (ankyrin repeat domain 2)
- ERN1 (endoplasmic reticulum to nucleus signaling 1)
- RHOBTB2 (Rho related BTB domain containing 2)
- ZNF37BP (zinc finger protein 37B, pseudogene)
- PCDHGA10 (protocadherin gamma subfamily A, 10)
- RPH3A (rabphilin 3A)
- GK2 (glycerol kinase 2)
- ZNF580 (zinc finger protein 580)
- SCRN3 (secernin 3)
- GADD45G (growth arrest and DNA damage inducible gamma)
- EMSY (EMSY transcriptional repressor, BRCA2 interacting)
- HYAL3 (hyaluronidase 3)
- ROBO3 (roundabout guidance receptor 3)
- PLCD1 (phospholipase C delta 1)
- MCTP1 (multiple C2 and transmembrane domain containing 1)
- GPR21 (G protein-coupled receptor 21)
- VIM (vimentin)
- SEC14L5 (SEC14 like lipid binding 5)
- CIC (capicua transcriptional repressor)
- TCEAL2 (transcription elongation factor A like 2)
- OAS3 (2'-5'-oligoadenylate synthetase 3)
- HERC6 (HECT and RLD domain containing E3 ubiquitin protein ligase family member 6)
- FOXI1 (forkhead box I1)
- KYAT1 (kynurenine aminotransferase 1)
- LZTS3 (leucine zipper tumor suppressor family member 3)
- KLF2 (KLF transcription factor 2)
- IFIT1 (interferon induced protein with tetratricopeptide repeats 1)
- IL1RAPL2 (interleukin 1 receptor accessory protein like 2)
- ODAD2 (outer dynein arm docking complex subunit 2)
- ZNF816 (zinc finger protein 816)
- MX2 (MX dynamin like GTPase 2)
- ARHGDIB (Rho GDP dissociation inhibitor beta)
- ATAD5 (ATPase family AAA domain containing 5)
- CRYGC (crystallin gamma C)
- GSTT4 (glutathione S-transferase theta 4)
- CD79B (CD79b molecule)
- SLC35C1 (solute carrier family 35 member C1)
- KDM8 (lysine demethylase 8 (putative))
- ZNF480 (zinc finger protein 480)
- KANSL1L (KAT8 regulatory NSL complex subunit 1 like)
- TSNAXIP1 (translin associated factor X interacting protein 1)
- FGL1 (fibrinogen like 1)
- ADAM2 (ADAM metallopeptidase domain 2)
- CORO7 (coronin 7)
- SLC44A1 (solute carrier family 44 member 1)
- BTF3P11 (basic transcription factor 3 pseudogene 11)
- GRB7 (growth factor receptor bound protein 7)
- RFPL3 (ret finger protein like 3)
- CYP17A1 (cytochrome P450 family 17 subfamily A member 1)
- SKI (SKI proto-oncogene)
- GEM (GTP binding protein overexpressed in skeletal muscle)
- IFI6 (interferon alpha inducible protein 6)
- CLBA1 (clathrin binding box of aftiphilin containing 1)
- TBX19 (T-box transcription factor 19)
- TPSG1 (tryptase gamma 1)
- IRF2BP1 (interferon regulatory factor 2 binding protein 1)
- ITGA3 (integrin subunit alpha 3)
- AKR1B1 (aldo-keto reductase family 1 member B)
- IRF9 (interferon regulatory factor 9)

Gene list: bacampicillin-4417
